1-Naphthyl Isothiocyanate-60 mg/kg in Corn Oil-Rat-Kidney-3d
Rattus norvegicus, Enrichr library DrugMatrix

Set type: genes differentially expressed in rat or human cells and tissues after a compound
Resource: https://ntp.niehs.nih.gov/drugmatrix/

Up-regulated or higher (300):
Aadat, Abhd14a, Abhd8, Abtb2, Acaa1b, Acaa2, Acadl, Acadvl, Acat1, Acyp1, Adora3, Adra1b, Adtrp, Auh, Akap4, Akr1b1, Aldh6a1, Alpk3, Amfr, Ankrd13c, Anxa1, As3mt, Asgr2, Asic3, Atf3,
Atp1a3, Atp1b1, Atp5f1c, Atp6v0b, Atp6v0e2, Atp6v1f, B3galnt1, B3GNT1, Baat, Banf1, Bbs2, Bcl7c, Bdh2, Bola1, Bri3, Brk1, Btf3l4, Btg2, Capn15, Cbr4, Ccl6, Ccn2, Ccng1, Cct2, Cdkn1c,
Cdo1, Cebpd, Chd1l, Chpt1, Chst10, Churc1, Ciao2a, Cib1, Cisd1, Clpx, Clta, Cmbl, Comt, Cox7a2l, Cox7b, Cp, Cpeb4, Cpt1a, Crb3, Crem, Cryz, Cstb, Ctsf, Ctsh, Ctsl,
Cyp1a1, Dapk1, Dcn, Ddit4l, Ddx24, Decr1, Depp1, Dgcr6, Dhdds, Dnaja2, Dusp2, Echdc2, Eci3, Eef1b2, Ehhadh, Eif2s2, Eif4a1, Erlin1, Etfb, Etnk1, Faap24, Fbxo22, Fcgrt, Fmo5, Foxa3,
Ftcd, Fth1, Fuca1, Fxyd2, Gamt, Gchfr, Ghdc, Glrx3, Glul, Glyatl2, Gnmt, Gnpnat1, Gpha2, Gpx2, Gpx3, Grpel1, Gsta2, Gsta3, Gstp1, Gstt3, Guk1, Hacl1, Hadh, Hadhb, Hdip1,
Herpud1, Hibadh, Higd2a, Hmga2, Hmgb1, Hoga1, Hsd17b10, Hspa8, Ibsp, Id2, Ifrd1, Immt, Inhbe, Inmt, Itm2c, Ivd, Katnbl1, Kcna2, Lage3, Lamtor2, Ldhal1, Leng9, Lgals3, Lias, LOC494529,
LOC690109, Ltap1, Lyplal1, Lyz2, Macrod1, Mag, Mcrip2, Med21, Mfn1, Mgat3, Mgp, Mrpl53, Mrpl9, Mrps23, Mrps35, Mrps5, Mtrf1l, Naxd, Ndufb8, Ndufs2, Ndufv2, Nfe2l2, Nme2, Nop10, Nptxr,
Nr1h4, Nupr1, Pabir1, Park7, Pbld1, Pck1, Pdcd2, Pdcd6ip, Pecr, Per1, Perp, Pfdn1, Pfdn5, Pip4k2c, Pkd2, Pklr, Plaat3, Pld2, Plpbp, Pnpla2, Pold4, Polr2i, Popdc2, Ppcs, Ppp1cb,
Ppp1r1a, Ppp1r36, Ppp2cb, Ppp4r3a, Prodh1, Psmb4, Ptpn7, Pxmp2, Pxmp4, Rab17, Rai14, Ran, Rarres2, Rbm3, Retsat, Rhoc, Rida, Rin2, Rpl10, Rpl13a, Rpl23, Rpl32, Rpl35a, Rpl6, Rps10,
Rps11, Rps17, Rps20, Rps3a, Rps5, Rps6, Rps7-ps20, Rps8, Rrp7a, S100a4, S100g, Sars1, Sds, Selenof, Selenoh, Serf2, Serpini2, Sertad1, Shmt2, Slc25a25, Slc25a33, Slc38a3, Slc6a18, Slco1a8, Slk,
Smad5, Son, Sorbs1, Spcs3, Spon2, Srrm2, Sstr2, Sult1a1, Suox, Tacr1, Tbca, Tgoln2, Timm10, Timm8a1, Tln2, Tm9sf2, Tmed7, Tmem11, Tmem147, Tmem205, Tmem208, Tmem223, Tmem252, Tmem82, Tnf,
Tnfrsf11b, Trnt1, Tsc22d1, Tsc22d3, Tsku, Txn1, Txndc12, Txnip, Ubl3, Ugp2, UGT1A6, Umod, Upb1, Uqcrc2, Uqcrh, Use1, Usp2, Uxt, Vegfa, Vipr1, Vmp1, Vnn1, Vps51, Wfdc2, Zfp746

Down-regulated or lower (300):
Abhd14b, Abhd17c, Acsl4, Acsm2, Acta2, Acy1, Adi1, Agxt2, Aif1, Ak3, Akr1a1, Akr7a3, Alad, Alb, Anp32a, Anp32e, Anpep, Ap2m1, Apcs, Apoc1, Apoo, Arid2, Arl2bp, Aspa, Atp5f1d,
Atp5mc1, Atp5mc2, Atp5mc3, Atp5pb, Atp5po, Atp6ap2, Atp6v1c1, Atrnl1, Babam2, Bckdk, Bend5, Bex3, Bkgd, Bola3, Bsg, C18h18orf32, C1qbp, Calb1, Calm2, Calm3, Camk2n1, Canx, Cbs, Cbx6, Ccdc47,
Cd63, Cd74, Cdc42, Cdk1, Ces1c, Cfl1, Ciapin1, Cisd3, Cln6, Clp1, Cltc, Cltrn, Cndp1, Cnpy3, Coa5, Col4a1, Col6a3, Commd8, Copb2, Cops9, Copz1, Cox5a, Crtap, Crym, Csde1,
Ctbp1, Ctdsp1, Cuta, Cx3cl1, Cxcl12, Cxcl16, Cxxc5, Cycs, Cyp2e1, Dao, Dcxr, Ddc, Degs1, Dek, Dgkg, Dio1, Dlat, Dohh, Dpp7, Dus1l, Dusp7, Eef2, Egln1, Ehd1, Eif3h,
Eif4g2, Eif5, Eln, Emc10, Enpep, Epcam, Ephx2, Eps8, Erp29, Espn, Ethe1, Fabp1, Fads1, Fahd1, Fbln5, Fbp1, Fbxw11, Fbxw5, Fgf9, Fmo1, Fuom, Furin, Galnt11, Gatm, Gbe1,
Gc, Gclc, Gdi2, Ggh, Glb1, Glmp, Grhpr, Grn, Gsr, Hao2, Hbs1l, Hmgn1, Hnmt, Hnrnpk, Hp, Hpgd, Hsbp1, Hsd11b2, Hspa5, Htra1, Iah1, Idh3g, Igfbp5, Igsf11, Imp3,
Ints14, Ivns1abp, Kat2b, Kctd6, Kifc1, Krt7, Lactb2, Lamp1, Lamtor1, Laptm4b, Ldha, Ldhb, LOC103690178, LOC302085, LOC685548, Lrp2, Lrpap1, Ltbp4, Macroh2a1, Maf, Manba, Mdh2, Mgst1, Micos10, Mpc1,
Mpst, Mrfap1, Mrpl16, Mrpl17, Mrps16, Msmo1, Mtarc2, Myh9, Nap1l4, Ncbp1, Ndrg1, Ndufa3, Ndufa5, Ndufaf8, Ndufb10, Ndufb5, Nedd4, Nedd8, Nherf1, Nid2, Nit1, Npm1, Nrep, Odc1, Osbpl9,
Osgin1, P4hb, Pah, Palm2akap2, Pcolce, Pdia3, Pgam1, Pgap6, Pgk1, Pkig, Plac8, Plcg1, Pllp, Plpp3, Ppp1cc, Ppp2r1b, Prdx1, Prdx2, Prmt2ip, Proc, Psma4, Psmd2, Psph, PTHR1, Rab11a,
Rack1, Rbm8a, Rbpms2, RGD1564906, RGD1565889, Rnf10, Rnf128, Rnf5, Rpl39, Rps19, Rraga, RT1-Da, Rtl8a, Samm50, Sar1b, Scnm1, Sdcbp, Sdhb, Selenop, Serp1, Serpina3c, Sert1, Sgta, Shb, Slc12a7,
Slc17a5, Slc22a1, Slc22a18, Slc22a2, Slc25a3, Slc25a30, Slc29a3, Slc37a4, Slc3a1, Slc40a1, Slc4a4, Slc6a8, Smpd1, Snx3, Snx6, Sod1, Sostdc1, Sparc, Spp2, Sptbn1, Srsf5, Stmn1, Sult1e1, Sumo3, Tardbp,
Tcp1, Tff3, Tgm2, Thada, Tln1, Tmem14c, Tmem256, Tmem51, Tollip, Tpp1, Tpt1, Trappc1, Trim35, Tst, Tuba1b, Tubb4b, Tubb5, Uap1l1, Uso1, Vdac2, Vps29, Wbp2, Wdr83os, Xylb, Zfp36l1
